Organism: Rattus norvegicus
Source: Enrichr library DrugMatrix
Set type: genes differentially expressed in rat or human cells and tissues after a compound
Resource: https://ntp.niehs.nih.gov/drugmatrix/

Up-regulated or higher (295):
Crot, Slc3a2, Eef1b2, Naxd, Rcl1, Coa5, Fam111a, Apoa1, Ccdc47, Pmvk, Acaa2, Gla, Usp3, Dus1l, Fetub, Vtn, Bach1, Il6r, Cox7a2l, Shmt2, Dlc1, Selenop, Dhrs1, Nsun2, Nme1,
Reln, Acadl, Nudt4, Atp6v1c1, Gsta3, Rpsa, Vps29, Lrit1, Echdc1, Tnfrsf1a, Adam1a, Psmd13, Pemt, Glyatl2, Psmb7, Osgin1, Acsl4, Txnip, Cp, Psmd6, Sod1, Acta2, Arl1, Serpind1, Gckr,
Psph, Jade1, Plac8, Insig2, Cib2, P4hb, Ftcd, Pnrc1, Cars1, Plau, Tnfrsf9, Uox, Copb2, LOC685548, Nedd8, Kansl2, Fmo1, Cdc42, Eif4ebp1, Samm50, Tmem126a, C13h1orf115, Sar1b, Serping1, Fth1,
Myd88, G6pd, C8b, Rrbp1, Ddx1, Rpl32, Mtss1, Rarres2, Rps11, Cyp2c6, Asic3, Npm1, Timm23, Nrbp2, Pfkfb1, C9, Rps19, Prph, Slc25a20, Mrps24, Dars1, Sf3b2, Amfr, Ca3, Mrpl42,
Spcs3, Col5a1, Stbd1, Tmem50a, Abcc6, Kynu, Bnip1, Acox2, Sdhb, Rdh11, Atp5mc3, Abcb11, Tst, Trap1, Tnfsf12, Herpud1, Bzw1, Hadh, Abca8a, Syt11, Emc3, Mtarc1, Itih3, Gne, St3gal6,
Rps3a, Swi5, Gadd45gip1, Mbl1, Srsf11, Mat1a, Eef1g, Rps6, Ran, Ccar1, Hemgn, Rps8, Hspe1, Ncln, Ndufb8, Yrdc, Cyp2a2, Fam98a, Gars1, Ugp2, Agl, Apoe, Tgoln2, Gcgr, Iah1,
Minpp1, Sparc, Acadvl, Pdia3, Fam32a, Msrb1, Tubb4b, Hnrnpk, Slc37a4, Slc25a10, Puf60, Btf3, Khk, Gsr, Paox, Sdf2l1, Tuba1b, Pla2g4a, Desi2, Rpl18, Eif2s2, Rdh7, Ubl4a, Slpi, Ndufb7,
Ube2z, Ces1c, Sars1, Pnp, Ube2r2, Usp5, Sult1e1, Prelid1, Nr1h3, Fasn, Dpys, Mgat2, Lars1, Mrpl17, Uqcc2, Adh1c, Cdh1, Ciao2a, Eif2s1, Smim14, Retsat, Creld2, Orm1, Mrps11, Gc,
Gbe1, Folr1, Sult1b1, Ppp1r3c, ARD1, Cyp2c22, Fabp1, Uso1, Cd302, Rpl6, Bcas2, Psmd11, Lrp1, Pbld1, Cxcl1, Bckdhb, Insyn1, Psmb2, Sigmar1, Iars1, Tmem205, Klkb1, Pigu, Cltc, Adi1,
Snw1, G0s2, Prkd3, Cox19, Zfp36l1, Sptbn1, Echdc2, Polr2i, Psmb3, Slc7a9, Tsc22d1, Cth, Fgb, Clpx, Aox1, Ppp1ca, Plec, Fabp7, Rps17, Cpt1a, Itm2c, Pkp2, Plbd1, Myh9, Cpb2,
Slc2a2, Stat2, Baat, Tln2, Apoa2, Col18a1, Gnmt, Acly, Ubqln1, Eif2ak4, Naxe, Nupr1, Erp29, Tmpo, Rnf10, Cyp51, Ddx27, Slc10a1, Sertad1, Psmd4, Ppa1, Pklr, Gsta2, Sdc2, Bsg,
Pgap6, Scp2, Cfi, Psmb10, Avpr1a, Pdia4, Yars1, Gnb1, Mat2b, Rps20, Srsf5, Me1, Mrpl15, RGD1565157, Alb, Sec11a, Akr1d1, Atp5po, Dhrs3, Rbm25l1

Down-regulated or lower (305):
Aadac, Aadat, Abcc2, Abcf2, Abhd2, Acadm, Acox1, Acsl1, Acsl3, Acsm2, Acss2, Acy1, Adipor2, Adora3, Adtrp, Ahcy, Ak3, Akr1a1, Akr1c14, Akr7a3, Alas2, Alcam, Aldh3a2, Amacr, Ammecr1l,
Apcs, Apoa5, Apoc1, Araf, Asgr2, Tat, Atp5f1a, Atp5mc1, Atp5mc2, Atp6ap2, Azgp1, Babam2, Bcap31, Bola1, Brd2, Bri3, C10h5orf15, C1qa, C1qb, C1qbp, Ca5a, Calm2, Camk1, Capn15, Carhsp1,
Cbs, Ccl6, Cd63, Cd74, Cdc50a, Cdipt, Cdo1, Cebpa, Cisd1, Cldn3, Cmc1, Cmpk1, Comt, Cops9, Cox18, Cox5a, Cox7b, Cpne3, Creg1, Crem, Ctdsp1, Cxcl12, Cxcl9, Cxxc5, Cyb5a,
Cycs, Cyp1a2, Cyp2c11, Cyp2e1, Cyp2f4, Cyp3a18, Cyp3a23-3a1, Cyp4f6, Cyp7a1, Dcxr, Ddc, Ddx24, Ddx6, Depp1, Dhtkd1, Dio1, Dmgdh, Dnpep, Dpm2, Dusp3, Dynll2, Ebp, Echs1, Eci3, Egfr,
Ehhadh, Ei24, Eif5, Ephx2, Exosc5, F5, Fads1, Fbxo9, Fkbp11, Fmo5, Fn3k, Furin, Fyttd1, G6pc1, Gabarap, Galnt2, Gamt, Gck, Gda, Gjb1, Gjd2, Glod5, Glul, Gmppa, Gnpnat1,
Gpat4, Grhpr, Gstt3, Gucy1b2, Hao2, Hectd1, Helz2, Hhex, Hmga2, Hmgcr, Hmgcs1, Hp, Hrk, Hsd17b2, HSD3B, Hsd3b7, Hspa5, Hspb3, Htra1, Ibsp, Isca2, Isg20l1, Itpa, Kcna2, Kgd4,
Kmt2b, Lage3, Lamp1, Lamp2, Lamtor2, Ldha, Ldhal1, Lhpp, Lman1, LOC120101643, LOC302085, Lrp6, Ltap1, Macrod1, Maob, Map2k5, Marchf6, Mdh2, Mgst1, Mif, Mogs, Mpnd, Mpst, Mrfap1, Mrpl43,
Mrps33, Msmo1, Mst1, Mxd4, Napa, Ndel1, Ndfip1, Ndufa5, Ndufb10, Nfe2l2, Nipsnap3a, Nlgn2, Npc2, Nptxr, Nr1h4, Nrep, Pabir1, Pacc1, Pcbp1, Pccb, Pck1, Pcmtd2, Pecr, Peli1, Perp,
Pex5, Pgam1, Pgk1, Pgrmc1, Pgrmc2, Phb2, Phlda3, Pigr, Plaat3, Plbd2, Plg, Plin3, Plpp3, Pon1, Pon2, Popdc2, Ppif, Prdx1, Proc, Prodh2, Psma1, Psma4, Psma5, Psma6, Psmb4,
Psmc2, Psmd2, Psmd5, Psme1, Psme2, Pts, Rack1, Rbis, Rbp1, Rdh16, RGD1564906, Rhog, Rhot1, Rida, Rnase4, Rnf128, Rpl10, Rpl12, Rpl39, Rps10, Rps15, Rrp7a, Sc5d, Sdhd, Selenbp1,
Selenof, Serf2, Serpina3c, Serpina3m, Serpina3n, Sert1, Skic8, Slc19a2, Slc25a25, Slc25a3, Slc25a30, Slc39a4, Smad5, Smpd1, Spp2, Srd5a1, Ssr2, Stac3, Stt3b, Sub1, Sult1a1, Sult2a1, Sumo3, Sypl1, Tacr1,
Taldo1, Tbca, Tbce, Timm10, Tm4sf4, Tmcc2, Tmed7, Tmed9, Tmem14c, Tmem176a, Tmem256, Tmem97, Tob2, Tpt1, Tsen34, Tsku, Tspan12, Txndc15, Tyrobp, Ubl3, UGT1A6, Ugt2b15, Uqcrc2, Urod, Use1,
Vdac2, Vegfa, Vkorc1, Vps51, Wbp1l

Set: Aspirin-375 mg/kg in Corn Oil-Rat-Liver-1d
